Plasmodium chabaudi_mouse_white blood cells (WBCs) from spleen_GDS2524_microbe:181
Mus musculus, Enrichr library Microbe Perturbations from GEO

Study: GDS2524
Set type: genes differentially expressed after infection
Resource: http://www.ncbi.nlm.nih.gov/geo/

Up-regulated or higher (242):
Acsl5, Actr2, Ahsp, Anp32b, Apobec3, Arpc1b, Arpc3, Atf3, Atp5f1e, Atp5me, Atp5pf, AU020206, AW112010, AY036118, B2m, Blvrb, Camp, Casp8, Ccz1, Cd22, Cd274, Cd52, Cd74, Cdc34, Cfl1,
Cnbp, Coro1b, Cst3, Ctsc, Ctss, Cxcl9, Cycs, Daxx, Ddx24, Dnajb11, Dtx3, Eef1a1, Eif3d, Erdr1x, Erh, Ero1a, Fcer1g, Fosb, Gapdh, Gbp2, Gbp3, Gbp6, Gbp7, Gbp8, Gimap3,
Gimap4, Gm10269, Gm10335, Gm10709, Gm12508, Rpl37rt, Gm16409, Ubb-ps, Gm19579, Gm20559, GM2397, Gm3579, Gm4076, Gzma, H2-D1, H2-K1, H2-L, H2-Oa, H2-Q6, H2-T23, H2-T22, H2az1, Helz2, Hsd11b1, Icam1,
Ifi203, Ifi205, Ifi27l2a, Ifi30, Ifi35, Ifi47, Ifit1, Ifit3, Ifitm3, Igtp, Iigp1, Il2rg, Irf1, Irf7, Irf8, Irf9, Irgm1, Irgm2, Isg15, Itgal, Itgb2, Itgb7, Itpr3, Jtb, Ldha,
Lgals1, Lgals3, Lgals3bp, Lgals9, Lilrb4a, LOC100504949, Ltf, Ly6c1, Ly6a, Ly86, Lyz1, Lyz2, Mif, Mir142, Mndal, Mpeg1, Ms4a4b, Ms4a4c, Ms4a6b, Myc, Myo1g, N4bp1, Napsa, Ngp, Nkg7,
Nme2, Nmi, Oas1a, Oas2, Oas3, Oasl2, Parp14, Parp9, Pdia3, Pfn1, Pim2, Plac8, Plec, Pml, Pnp, Polr2k, Ppa1, Ppia, Psma2, Psma7, Psmb10, Psmb3, Psmb8, Psmb9, Psmd14,
Psme1, Psme2, Psmg4, Ptma, Ptpn6, Ptprc, Ifi209, Ranbp1, Rbm3, Rbx1, Rpl17-ps10, Rpl19, Rpl22, Rpl23, Rpl23a, Rpl24, Rpl26, Rpl27, Rpl27a, Rpl28, Rpl31-ps12, Rpl34, Rpl36a, Rpl39, Rpl4,
Rpl41, Rpl5, Rplp0, Rplp1, Rplp2, Rps11, Rps13, Rps15, Rps15a, Rps17, Rps2, Rps20, Rps26, Rps27rt, Rps29, Rps3, Rps5, Rps6-ps2, Rps6-ps4, Rps7, Rsl1d1, Rtp4, Ruvbl2, S100a8, Samhd1,
Sec24c, Sec61g, Selenow, Sell, Septin1, Serpina3g, Serpinb1a, Shisa5, Slc1a5, Slfn1, Slfn2, Slfn8, Snhg8, Socs3, Sp100, Srsf5, Ssu72, Stat1, Stat2, Sumo2, Tap1, Tap2, Tapbp, Tcl1b3, Tgtp1,
Tmbim6, Tmem243, Tmem259, Tmsb10, Tmsb4x, Tnfaip3, Tpt1, Trim21, Trim30a, Tuba1b, Uba7, Usp18, Vdac2, Wars1, Zbp1, Zfp526, Zup1

Down-regulated or lower (358):
Arln, 3930401B19Rik, Aamp, Actb, Actg1, Actr3, Ahsa1, Akna, Alas2, Anxa2, Ap1b1, Apoe, Arf1, Arhgef18, Arl6ip1, Arpc2, Atp1b3, Atp5f1a, Atp5mc3, Atp6ap1, Atp6ap2, Atp6v0c, Atp6v0e, Atp6v1f, BC031181,
BC094435, Bcap31, Bccip, Bex3, Birc2, Blk, Iglv1, Bptf, Btg1, Btg2, Btk, C1qa, Cables2, Cbfb, Ccl5, Ccm2, Ccnd3, Ccnl1, Ccr6, Ccr7, Cct3, Cct5, Cd2, Cd24a, Cd37,
Cd3d, Cd3g, Cd5l, Cd72, Cd79a, Cd79b, Cd81, Cd83, Cd84, Cdc42, Cdc42se1, Cdipt, Cdk9, Cdkn2d, Chchd2, Chmp1a, Chmp5, Chordc1, Clk1, Cmip, Cnih1, Cnn2, Cotl1, Cox4i1, Cox5a,
Cox6a1, Cox7a2l, Cr2, Crip1, Crlf3, Ctsb, Ctsd, Cxcr4, Cxcr5, Cyrib, Cytip, D17H6S56E-5, Dazap2, Dffa, Dgkz, Dnaja1, Dnajb1, Dnajb9, Dnajc7, Dusp2, Dynll1, E430024C06RIK, Eef1g, Eef2, Egr1,
Eif3b, Eif3f, Eif3i, Eif4a2, Eif4a3, Eif4g2, Eif5, Elovl5, Emg1, Emp3, Entrep3, Fam43a, Fau, Flna, Fos, Foxp1, Fth1, Ftl1, Ftl2-ps, Gabarap, Gdi2, Gga2, Gimap1, Gltp, Gm12191,
H3f5, Gm3150, Supt4b, Gm5805, Gm6402, Gm6788, Gm7334, Gm8225, Gm9790, Gmfg, Gnai2, Gnb2, Gpx1, Gpx4, Grina, Grk2, Grn, H1f2, H2-Aa, H2-Ab1, H2-Eb1, H2-Q7, H2az2, H3f3a, H3f3b,
Hba-a2, Hbb-b1, Hexa, H2ac23, H2bc22, Hmgb1, Hnrnpa3, Hnrnpk, Hp1bp3, Hsp90aa1, Hsp90ab1, Hsp90b1, Hspa1b, Hspa5, Hspa8, Hspd1, Hsph1, Hvcn1, Id3, Ier2, Ier5, Ifitm1, Igfbp4, Ighg1, Ighm,
Igkv6-25, Igkv8-30, Il1b, Ing1, Iqgap1, Itm2b, Jchain, Junb, Jund, Klf2, Kmt2c, Lamp1, Laptm5, Lck, Limd2, LOC100044627, LOC100503721, LOC433053, LOC630855, Lpcat1, Lsm7, Ltb, Ly6d, Magoh, Manf,
Map1lc3b, Marchf7, Mat2a, Matr3, Mbnl1, Mknk2, Morf4l2, Mrfap1, Myl6, Mylip, Ncor1, Ndfip1, Ndufa1, Ndufa13, Nfatc3, Nfkbia, Nop53, Npc2, Nr4a1, Nudt16l1, Nudt21, Oaz1, Oaz1-ps, Ociad1, Oser1,
Pabpc1, Paip2, Pcbp1, Pcbp2, Pdcd4, Picalm, Plekha2, Plk2, Pnrc1, Pold4, Poldip3, Ppdpf, Ppm1m, Ppp1ca, Ppp1r18, Ppp2r5a, Ppp4c, Prkar1a, Psenen, Pten, Ptges3, Ptp4a2, Ptpn18, Ptprcap, Pttg1,
R3hdm1, Rab8a, Rac2, Rack1, Rbbp4, Rbm39, Rbm5, Rela, Retreg1, Rgs1, Rgs2, Rilpl2, Rnaset2a, Rnf167, Rnf187, Rpa1, Rpl10, Rpl10a, Rpl11, Rpl14, Rpl17-ps9, Rpl18, Rpl22l1, Rpl3, Rpl36,
Rpl37a, Rpl38, Rpl6, Rpl7, Rpl7a, Rpl8, Rps10, Rps14, Rps16-ps2, Rps19, Rps23, Rps27a, Rps28, Rps3a1, Rps8, Rps9, Rpsa, S100a9, S1pr4, Saraf, Sash3, Scand1, Scd1, Selenok, Selenop,
Selplg, Serinc3, Serp1, Sf3b1, Shkbp1, Skil, Slc25a3, Slc38a1, Slc4a7, Slpi, Smarcd2, Smim14, Snrpe, Snx17, Sorl1, Sp1, Spib, Srp14, Srsf6, Ssna1, Stip1, Stk17b, Stk38, Sun2, Syk,
Taldo1, Tceal9, Thy1, Tma7, Tnfrsf13b, Tomm6, Top1, Tprg1l, Tcra, Trav9d-3, Trim17, Tsc22d3, Tspan13, Tuba4a, Txnip, U2af2, Ubc, Ube2b, Ubl3, Uqcrb, Vasp, Vrk3, Wasf2, Xbp1, Yeats4,
Ypel3, Ywhah, Ywhaz, Chchd2l2, Zfand6, Noazfp, Zfp36, Zfp622
